Organism: Homo sapiens
Source: MSigDB 2026.2.Hs, computational perturbation signatures

Members (25):
ABHD17C ADGRF4 ARL14 CAMK2N1 CHMP2B DSG2 EPS8 ESRP1 ITGB6 KLF4 KLF5 KRT18 LIPH LTBR MYZAP PCDH1 PPARG PRR15 RAB17 S100P SDC4 SDCBP2 SERINC2 SH3TC2 TNFRSF21

Gene set: GENES_CORRELATED_WITH_PPARG_DEPENDENCY
Genes correlated with the sensitivity to CRISPR knockdown of gene PPARG. The procedure to generate this gene set is as follows: we began by generating a CRISPR sensitivity vector using the negative relative cell viability readouts from the DepMap CRISPR screen (release 25Q3, Broad Institute) for gene PPARG. We aligned this dependency data with DepMap global mRNA expression data (CCLE mRNA, release 25Q3), retaining only the 1,106 cell lines present in both datasets. The overlapping samples were randomly partitioned into a Training Set (66%) and a Test Set (34%). Using an information-theoretic association metric, we quantified the association between the CRISPR dependency target and the mRNA expression of every gene in the training set. This process ranked genes based on how closely their expression aligned with the specific gene PPARG CRISPR dependency. Subsequently, we performed a gene set optimization procedure. Using varying numbers of the top-ranked genes we constructed candidate gene signatures. We then computed the association of their ssGSEA-derived enrichment scores against the CRISPR target, and identified the gene set size that maximized the association score in the training data. This procedure defined the final genetic perturbation-based gene set for gene PPARG. Finally, we validated the gene set against the target in the test set to ensure it exceeded a minimum association threshold (0.20).
